Organism: Homo sapiens
Source: Harmonizome dataset Tahoe Therapeutics Tahoe 100M Perturbation Atlas
Set type: drug perturbation
Association: gene-drug perturbation associations by differential expression of gene following drug perturbation
Measurement: gene expression by RNA-seq

Increased expression (100):
GBE1 HSP90AB1 KTN1 RPS12 SLIT2 RPS8 B2M VCL RPS17 SET ERC1 NEBL RCC1 MLIP RPS2 IFI6 RPL37A STAT1 ANKRD12 TOX PNN RPL9 PLEKHB2 N4BP2L2 EIF3A
TMEM259 BACH2 PITPNC1 MAGEA4 TOMM20 RERE RPS6 SNX14 TENM3 HSP90AA1 HNRNPA2B1 HNRNPR RPS3 HSP90B1 VIM RBM25 BNIP3L SRSF11 JMJD1C CENPF USP34 RPLP2 WDPCP EIF5B RPL37
AEBP2 TPT1 RPS13 SDK1 GYS1 BOD1L1 LDHB HNRNPH1 RPS10 HDAC8 MCL1 CTNND1 CALD1 HIVEP2 MSH4 INTS6 PABPN1 CDH18 UBR5 KAT6B HDGF PPP4R2 PHF3 HS2ST1 MRNIP
GALNTL6 RPL11 TUT4 PDGFA CDK19 BCL2L2-PABPN1 WEE1 IPO9 ARFGEF3 PRRC2C RABGGTB FNBP4 SPDYA RPL27 ARMH4 UBE2V2 TMEM14B ZNF146 ARHGAP5 ARFIP1 DNAJC5 SMAD4 DYNC2H1 XRN1 SEMA3C

Decreased expression (100):
- CELF2 (CUGBP Elav-like family member 2)
- GAPDH (glyceraldehyde-3-phosphate dehydrogenase)
- APBB2 (amyloid beta precursor protein binding family B member 2)
- CTNNA3 (catenin alpha 3)
- PRKDC (protein kinase, DNA-activated, catalytic subunit)
- ERO1A (endoplasmic reticulum oxidoreductase 1 alpha)
- ACTG1 (actin gamma 1)
- ACACA (acetyl-CoA carboxylase alpha)
- H1-0 (H1.0 linker histone)
- KDM3A (lysine demethylase 3A)
- ZFAND3 (zinc finger AN1-type containing 3)
- SCD (stearoyl-CoA desaturase)
- USP9X (ubiquitin specific peptidase 9 X-linked)
- CADM2 (cell adhesion molecule 2)
- NF1 (neurofibromin 1)
- LMAN1 (lectin, mannose binding 1)
- PTPRG (protein tyrosine phosphatase receptor type G)
- HSPD1 (heat shock protein family D (Hsp60) member 1)
- ZNF217 (zinc finger protein 217)
- NR5A2 (nuclear receptor subfamily 5 group A member 2)
- MYH10 (myosin heavy chain 10)
- XPO1 (exportin 1)
- SMARCC1 (SWI/SNF related BAF chromatin remodeling complex subunit C1)
- TUBB (tubulin beta class I)
- YWHAZ (tyrosine 3-monooxygenase/tryptophan 5-monooxygenase activation protein zeta)
- HMGB1 (high mobility group box 1)
- NAMPT (nicotinamide phosphoribosyltransferase)
- GNAS (GNAS complex locus)
- ILF3 (interleukin enhancer binding factor 3)
- SHROOM3 (shroom family member 3)
- RPLP1 (ribosomal protein lateral stalk subunit P1)
- DDX5 (DEAD-box helicase 5)
- CBL (Cbl proto-oncogene)
- CTNNA2 (catenin alpha 2)
- NCOR1 (nuclear receptor corepressor 1)
- RLF (RLF zinc finger)
- CDC73 (cell division cycle 73)
- AP3B1 (adaptor related protein complex 3 subunit beta 1)
- DNAJC1 (DnaJ heat shock protein family (Hsp40) member C1)
- UBE2E2 (ubiquitin conjugating enzyme E2 E2)
- ZFP36L1 (ZFP36 like 1 zinc finger CCCH-type)
- DDX17 (DEAD-box helicase 17)
- LPIN2 (lipin 2)
- ABI2 (abl interactor 2)
- VDAC1 (voltage dependent anion channel 1)
- ZMYND8 (zinc finger MYND-type containing 8)
- LRBA (LPS responsive beige-like anchor protein)
- BSG (basigin (Ok blood group))
- WDR45B (WD repeat domain 45B)
- HMGB2 (high mobility group box 2)
- HHIP (hedgehog interacting protein)
- HDLBP (high density lipoprotein binding protein)
- USP3 (ubiquitin specific peptidase 3)
- ITFG1 (integrin alpha FG-GAP repeat containing 1)
- BTAF1 (B-TFIID TATA-box binding protein associated factor 1)
- LATS2 (large tumor suppressor kinase 2)
- UBE2V1 (ubiquitin conjugating enzyme E2 V1)
- ZEB1 (zinc finger E-box binding homeobox 1)
- SOX4 (SRY-box transcription factor 4)
- RNF145 (ring finger protein 145)
- TTC3 (tetratricopeptide repeat domain 3)
- MIB1 (MIB E3 ubiquitin protein ligase 1)
- LDHA (lactate dehydrogenase A)
- OLA1 (Obg like ATPase 1)
- PBX3 (PBX homeobox 3)
- EGLN1 (egl-9 family hypoxia inducible factor 1)
- GJA1 (gap junction protein alpha 1)
- FNBP1L (formin binding protein 1 like)
- AFF4 (ALF transcription elongation factor 4)
- PDK3 (pyruvate dehydrogenase kinase 3)
- AKT3 (AKT serine/threonine kinase 3)
- RABGAP1L (RAB GTPase activating protein 1 like)
- SLC25A36 (solute carrier family 25 member 36)
- PEG10 (paternally expressed 10)
- DDX3X (DEAD-box helicase 3 X-linked)
- SPAG9 (sperm associated antigen 9)
- XPO7 (exportin 7)
- MKLN1 (muskelin 1)
- PALS2 (protein associated with LIN7 2, MAGUK p55 family member)
- MYO9A (myosin IXA)
- PDS5A (PDS5 cohesin associated factor A)
- CANX (calnexin)
- NALF1 (NALCN channel auxiliary factor 1)
- IGF2BP1 (insulin like growth factor 2 mRNA binding protein 1)
- SEPTIN11 (septin 11)
- KDM2A (lysine demethylase 2A)
- TLK1 (tousled like kinase 1)
- EIF2S3 (eukaryotic translation initiation factor 2 subunit gamma)
- KMT2C (lysine methyltransferase 2C)
- TIAM1 (TIAM Rac1 associated GEF 1)
- DHX9 (DExH-box helicase 9)
- ZNF638 (zinc finger protein 638)
- CARD18 (caspase recruitment domain family member 18)
- HSPA5 (heat shock protein family A (Hsp70) member 5)
- LUC7L (LUC7 like)
- IFRD1 (interferon related developmental regulator 1)
- FMNL2 (formin like 2)
- ALDH7A1 (aldehyde dehydrogenase 7 family member A1)
- AP2B1 (adaptor related protein complex 2 subunit beta 1)
- IGF2BP3 (insulin like growth factor 2 mRNA binding protein 3)

Gene list: Pentamidine (isethionate)_C-33 A
Pentamidine (isethionate) perturbation in C-33 A cell line (Tahoe Therapeutics)
